# Genes Changed In HDACi 106 Vs Vehicle Treated Friedreich Ataxia Carrier Blood Cells GSE30933

Organism: Mus musculus
Source: Enrichr library HDSigDB Mouse 2021
Set type: gene signatures collected for Huntington's disease research
Resource: https://www.hdinhd.org/

Genes (1009):
Alyreffm7 Vcl Srr Armcx2 Lsm1 Abca7 Cplane2 Tm7sf2 Spon1 H2bc21 Cntnap1 Yaf2 Pdzd4 Arhgap32 Plekhb1 Sav1 Cbx2 Dusp14 Srrd Crtap Fmnl2 Atp6ap1l Sucnr1 Tmem71 Fam174a
Layn Gdpd3 Foxo3 Pdzd7 Cstf2 Lyrm2 Sel1l3 Slc2a8 Lmbr1l Myo1c Slc41a3 Bag3 Tnfsf4 Sytl3 F12 Tyw3 Ppp1r3f Efhd1 Papln Cyb5d1 Katnal1 Septin3 Setd4 Ctnnal1 Prrt3
Mrgbp Ypel3 Naaa Cds1 Clic5 Irf6 Timm21 Sec23b Sp100 Eml4 Tubb4a F13a1 Spats2 Zdhhc19 Knop1 Myo5a Abhd11 Sh3bgrl2 Alg8 Rexo5 Tmem74b Gpat3 Trmt1 Reep6 Rhoc
Fhl1 Kcnma1 Abcg1 Amot Rcor3 Nr3c1 Gchfr Man2b2 H2bc6 Hsd17b6 Acp6 Stat4 Tmco4 Scamp5 Wdr12 Ovgp1 Slc27a3 Ppp1r16b Glo1 Cnfn Adamtsl5 Rfx2 Sox4 Col6a3 Rab24
Cpap Gfm1 Ddx10 Tceal9 Noc3l Suv39h1 Nsdhl Slc18b1 Eef1a2 Pam Odc1 Cfp Csnk1e Arap3 Ndufaf5 Peli2 Rbmx Afg3l2 Gnl1 Acadvl Als2cl Cd84 Trim69 Col6a1 Mrps7
Psmb5 Armc6 Coq2 Cavin1 Hcfc1r1 Cetn2 Cdc42ep4 Lrrc1 Qtman Cdcp1 Mapre2 Rtl6 Adamts4 Gprasp2 Dnhd1 Col9a2 Rgs19 Slc2a9 Samd14 Parpbp Cxxc5 Il12rb1 Ap3m2 Atp2a2 Rell2
Susd4 Defa31 Spib Mad2l1 Slc38a7 Prrt2 Gprin3 Otud5 Idh2 Rem2 Dapk2 Pdia6 Fuom Krt2 Cgn Nabp1 Rps6ka4 Slc25a29 Crip2 Mettl1 Lama5 Foxd1 Slc25a37 Gamt Robo3
Plxnb1 Bmerb1 Fgf9 Tjp3 Dnajc25 Pcolce Cntln Chd9 St6galnac2 Mvb12b Dnajc3 Gng8 Hcfc1 Pth2 Psma4 Kank3 Ubtd1 Pcnx2 Ubiad1 Ufc1 A4galt Chmp2a Baiap2l1 Arl4a Ahsa1
Dennd2c Plekha4 Nol6 Mex3b St6galnac6 Cdk9 L2hgdh Nlrp12 Frmd4a Rnf144a Tmub1 Grin3b Ccl2 Sp140 Pgls Mrpl12 Mgll Gpatch4 Adm2 Emc9 Tcea2 Ang6 Hapln4 Stag3 Fbxo44
Rnft2 Slc38a12 Cnn3 Psrc1 Cdkn1c Pcsk5 Chchd3 Angptl6 Slc68a1 Klrg1 Spats2l Ccdc34 Iqgap3 Wnt1 Cldn7 Rap2a Btk Mrpl27 Cldnd2 Trpc1 Npas1 Rtca Pros1 Nras Dclre1a
Mboat7 Trim7 Prxl2c Dll1 Samd1 Unc45a Metrn Icam2 Qtrt1 Mrpl54 Pcgf2 Maoa Fbn2 Pomgnt2 Tango2 Trnp1 Rad51ap1 Tubb3 Efna1 Smad3 Flywch1 Rnf157 Enc1 Gmppb Parvb
Endog Pycard Sfxn4 Cmtm4 Tmt1b Tcea3 Adi1 Prxl2a Ptk2 Guf1 Abhd8 Ptrhd1 Gna11 Prkaa1 Tent5c Mt3 Flot1 Capn1 Ccdc43 Ccdc136 Lypd3 Nckap1 Acsf2 Iqck Setdb2
Cd96 Cnpy3 Zdhhc11 Il27ra Marcksl1 Ss18l1 Kcnj5 Snrpf Lrp8 Pcsk1n Mfge8 Ltc4s Bivm Cxcr6 Myh10 Pomt1 Prg2 Phf13 Myom1 Epha1 Jsrp1 Pkn3 Arhgef10 Itm2c Nrp1
Pus1 Filip1l Pgap3 Cst6 Gosr2 Arpin Zdhhc9 Bcorl1 Stpg1 Susd3 Tmem106c Adarb1 Rab11fip5 Ndufaf6 Dpp9 Spry1 Gpatch2 Foxp4 Mrpl15 Cpeb3 Ltbp4 Ndufa9 Dock7 Pigw Radx
Psmg1 Pde12 Ring1 Klf12 Fbxo2 Gadd45gip1 Cox19 Dhdh Elovl1 Pak1ip1 Tcfl5 Tceal3 Susd1 Shisa2 Tmem268 Htra1 Tbl1x Mamld1 Chst14 Txndc17 Amdhd1 Mlph Rab3c Cyfip2 Cdk2
Trex2 Rhobtb3 Smpdl3b Eif4g3 Telo2 Elovl4 Bex3 Map4k2 Fsd1 Gls2 Dnpep Ddt Slc29a1 Tedc1 Fxyd2 L1cam Anxa1 Drosha Cxcr4 Urb2 Tmem52b Armc10 Spink2 Rab33a Cbx7
Hlcs Stard10 Fermt3 Pacsin1 Col6a2 Ebna1bp2 Dis3l Lzts3 Grwd1 Slc35a2 Rimklb Atf5 Habp4 Yjefn3 Hsf4 Adcy4 Rrp15 Ablim1 Coa4 Mcemp1 Kcnk6 Gfi1 Tifab Snx22 Tmem9
Slc25a14 Pfkm Itga5 Slk Gse1 Lst1 Ust Atxn7l2 Sirt4 Nectin3 Xpnpep2 Slc25a23 Mlycd Dbndd1 Stx1a Rapgef6 Nrm Tmem169 Ap1b1 Upk1a Pias3 St8sia1 Txlnb Lsmem1 Dnajc12
Rims3 Icam1 Foxo4 Bspry Ecrg4 Smarcb1 Vps29 Fxyd1 Gpr171 Ccr9 Mtmr12 Nkd2 Gbe1 Fez1 Col7a1 Pafah1b3 N4bp2l2 Fbxo34 Sema4d Nrsn2 Sirpa Pltp Itfg2 Spryd4 Atp2b4
Adap1 Slc16a11 Cep70 Nt5dc2 Il16 Smagp Ildr1 Cep152 Zbtb20 Mccc2 Esr1 Hes6 Eno2 Tbcd Syngr1 Slco4c1 Tnfrsf17 Qtgal Mxra7 Clip3 Them6 Pmepa1 Rps21 Ppid Reck
Nr2f6 Nrgn Capn11 Ntng2 Hspa1l Pgm2l1 Drap1 Uba7 Rapgef3 Ndufs3 Ccnd2 Frmd6 Sox12 Cdca7l Snai3 Cks2 Ahdc1 Tubg2 Trpv2 Llgl1 Rgs12 Sox8 Col1a1 Cxcr2 Ank3
Caly Commd1 Clec5a Plaat3 Naga Lgals9 Podxl2 Isyna1 Tut4 Tiparp Ankhd1 Pnma2 Nipsnap2 Clec12a Lrfn4 Poglut3 Trip10 Ipo4 Nrtn Tor3a Cdr2l Asprv1 Serpine2 Trim46 Dact3
Asap3 Slc5a6 Jag2 Ly9 Banf1 Mrpl24 Micos13 Fbln5 Odf2 Slc1a5 Hoxb7 Rasgrp3 Lrg1 Icam5 Cnpy4 Bckdha Tpst1 Pmel Foxc1 Olfm1 Nat8f6 Nog H2bc14 Gipc1 Bop1
Hamp2 Dnm1 Asns Fermt2 Wfs1 Hspa2 Jarid2 Nlgn2 Foxa3 Atp23 Tmem44 Myl6b Itga3 Gcat Serpini1 Letm1 H2bc12 Tspan4 Cubn Blnk Aco2 Pfn2 Gtf3c6 Dnajb12 Cobll1
Col18a1 F5 Aldoc Mrpl55 Pemt Ankrd55 Lta4h Cplx1 Clk4 Pbp2 Hdgf Tnnt1 Atf7ip2 Syncrip Gspt2 Rassf4 Clybl Sparc Tulp4 Lars2 Rgs11 Phpt1 Zpr1 B9d2 Scarf2
Mthfd1 Ndufa10 Nr1h3 Dock3 Septin4 Fam107b Wdr90 Zbtb21 Clec7a Cog7 P3h3 Rap1gap Ypel4 Dusp16 Dyrk3 Ckb Tlcd3b Mllt11 Eno3 Plekha5 Strada Axin2 Gtf2f2 Slc35b1 Spcs3
Igfbp4 Rnase4 Rpl37rt Efemp2 Map7 Mpdu1 Hecw2 Arhgef10l Sgce Thop1 Ndfip2 Pfkp Tead2 S100z Sik1 Bcl6 Galr2 Adgra2 Noxa1 Exosc3 Pou4f1 Parvg Cxcl11 Fam216a Fndc11
Myo1g Cep68 Bcl9 Slc26a6 Mgat4a Cxcl12 Atp6v1e2 Id2 Pwwp3a Crygs Zdhhc24 Slc44a1 Pmch Scimp Fance Cdc50b Nt5c3b Prr7 Srebf1 Cxadr Ift140 Syp Cmtm8 Mst1 Lzts1
Aven Tspan7 Odad3 Phf20 Ppp1r13l Ubac2 Rab3ip Sting1 Tigar Nmrk1 Apobr Rasgef1a Bnipl Ccnb1ip1 Sort1 Tomm40 Gtf2ird1 H3c13 Nmb Fbxo6 Alg14 Tmem59l Sulf2 C1rl Flt4
Tnfsf9 Pcbd1 Ap5s1 Fbxo32 Ttc27 Adamts6 Itpa Camk2n1 Gpr84 Mapre3 Osgin1 Iqcg Fastkd2 Dock9 Cyp2r1 Mtarc1 Spag7 Ttf2 Plekhg2 Gpx3 Pou2f1 Efna4 Itgb1bp2 Rad51d Slc45a3
C1qbp Ndufab1 Dnaja4 Mrps35 Itk Fhod1 Tysnd1 Cxcr1 Tspyl2 Polr3d Rtp4 Nedd4l Rogdi Gpc2 Sidt2 Mep1a Fancd2 Atp1b2 Wdr54 Pelo Ephb6 Fgf11 Nme4 Tnfsf13 Dus3l
Golga7b Fcrl1 Dpp3 Gzma Fam131b Myo1e Cr2 Rbm28 Speg Lrrc20 Zhx3 Nupr1 Siglecl2 Zmynd19 F2rl1 Irak1 Acrbp Srpk2 Rala Fxyd7 Slc17a7 Itga4 Gmip Cd5 Acta2
Fzd3 Spsb1 Nfe2 Ddit4 Selenom Ubqlnl Exosc5 Atp13a2 Cpt1c Cacna1f Plxdc1 Sytl2 H2aj Akt1s1 Kctd21 Nrip3 Sox18 Coro6 Stab1 Fgfrl1 Eif2b3 Sema4f Kcnk13 Sirt2 Dlk2
Coro1a Wnt10b Hook2 Pnoc Toe1 Lpin1 Mxd1 Polr3f Izumo4 Stx6 Epc1 Hrob Ms4a4a Bpnt2 Rcn1 Fez2 Hsp90b1 Rnf24 Abca3 Map3k6 Tmem200a Il3ra Polr1c Zfp90 Septin6
Ubfd1 Caprin2 Plod3 Foxd2 Map3k12 Ptch1 Pum3 Smarcd3 Znhit2 Rrp9 Laptm4b Mesp1 Cdkn2c Tnfaip8l2 Cep85 Ocel1 Mtmr11 Folr2 Prpf38a Smc2 Elapor1 Trib3 Vbp1 Qpct Bloc1s5
Lyst Patj Card19 Phldb1 Card10 Ndrg2 Tmem145 Card9 Os9 Vdr Sall2 Nrbp2 Atp6v0e2 Rbmxl1 Cep95 Ung B4galnt4 Ano8 Slc22a17 Lrrc23 Itgb7 Gjc2 Tuba1b Tspan9 Stx8
Plk4 Il18rap Fggy Myadm Rarres1 Pvrig Sapcd2 Pccb Gphn Gimap8 Tsen2 Cdk6 Tbl1xr1 Dera Ppp1r13b Atl3 Pes1 Fads3 Pbdc1 Plekhf1 Plpp5 Mmrn1 Plekhh2 Lancl2 Tceal5
Zbtb3 Ralgps1 Dll3 Dbn1 Nedd4 Fam181b Zbtb16 Rtn2 Neil1 Kcng1 Ankrd6 Mlec Tmem121 Mcm5 Adck1 Fam241b H2bc15 Dok4 Mphosph6 Marco Ypel2 Hectd2 Adgrl1 Tuba1a Arhgef18
Extl2 Dnajc11 Sv2a Ccdc81 Myo10 Nfkbib Larp7-ps Kiss1r Il18r1 Rrp12 Aste1 Mturn Capn12 Hsph1 Hyou1 Srm Errfi1 Cldn12 Ppfia3 Vwf Niban3 Colq Cast Mlkl Kdelr2
Meis3 Fyco1 Ntn5 P4ha2 Nans Wdr33 Tob1 Tubb4b Morc4 Rnh1 Rpl39l Ifnar2 Myo7a Gabbr1 Slc29a2 Nipal3 Fam184a Tmem14a Plac8 Syngr3 Vps35l Dhrs13 Gtf2ird2 Ctif Amz2
Syt11 Dph2 Rhebl1 Mpzl1 Cntnap2 Haus4 Mipep P2rx1 Kctd17

Study: GSE30933
